N-Nitrosodiethylamine-34 mg/kg in Saline-Rat-Liver-1d
Rattus norvegicus, Enrichr library DrugMatrix

Set type: genes differentially expressed in rat or human cells and tissues after a compound
Resource: https://ntp.niehs.nih.gov/drugmatrix/

Up-regulated or higher (344):
Cfl1, Mdh2, Cebpa, Ces1c, Manba, Hmgn1, Csad, Asgr1, Cyp3a23-3a1, Mag, Il6st, Adi1, Sult1a1, Mif, Cdo1, Ifrd1, Fasn, Pgrmc1, Serp1, Cldn3, Cops9, Hacl1, Ssr3, Gamt, Rpl39,
Larp4b, Gnai3, Selenof, Adh4, Gdi2, Churc1, Sult1e1, Gstt3, Baat, Fads1, Lurap1l, Cyp3a18, Rpl6, Mgst1, Chpt1, Cisd3, Tat, Ptgr1, Lamp1, Itih3, Stard10, Azgp1, Nme3, Agt, Inmt,
Spp2, Kdelr1, Pigr, Ndfip1, Il6r, Ptpn21, Stat2, Clu, Fyttd1, Vdac2, Dnajb9, Zfp354a, Acsl1, Canx, Ncln, Ftcd, Vtn, Fahd1, Hsd17b2, Fabp7, Babam2, Prdx1, Sult2a1, Slc25a30, Akr1c14,
Cpn1, Cfap20, Rrbp1, Furin, Magt1, Idi1, Wbp2, Crym, Apoc1, Cyb5a, Manf, Copz1, Gpat4, Cyp7a1, Ugt2b15, Gabarap, Hmgcr, Mpnd, Strn4, Erlin1, Oas1k, Slc37a4, Stbd1, Wsb2, Slc2a2,
Ugp2, Mfsd2a, Stap2, Dio1, Cpt2, Shmt2, Lypla2, Hhex, Cdh17, Fgfr2, Herpud1, Akr1d1, Arf5, Palmd, Nr1i2, Adhfe1, Gclm, Lypla1, Macrod1, Gcgr, Vapb, Cbs, Akr7a3, Irf2bpl, Gucy1b2,
RGD1309362, Acly, Nipsnap3a, Ndel1, Ube2b, Ddx6, Cox7b, Mrpl18, Lamtor1, Fmo3, Plg, Ppp2r1b, Asic3, Tspan12, Ankrd13c, Eef2, Cyp2c6, Grhpr, Pgk1, Atp5mc1, Mtss1, Slc66a2, Mgmt, Gbe1, Ak3,
Ankrd46, Tmt1a, Cdv3l1, Acaa2, Map2k5, Ssx2ip, Sc5d, Echs1, Ninj1, Klf15, Dnaja2, Trim11, Pck1, Rab5if, Krcc1, Rida, Urah, Comt, RGD1565157, Bkgd, P4hb, Gclc, Amacr, Atp5f1d, Mxd4,
Gys2, Mgat4b, Cpt1a, Cideb, C3, Ybx3, Rpl23, Dohh, Tsku, Ivns1abp, Crem, Mst1, Lamtor2, Ahcy, Slc38a3, Clta, Cp, Aldh3a2, Tcp1, Hao2, Hmgb1, Wdr83os, Abhd14b, Slc25a10, Slc46a1,
Timm10, Atp6v0b, Tpt1, Trir, Ephx1, Sec11a, Gch1, Palm2akap2, Dnajc3, Usp18, Cyp4f6, Mpc1, Tmem53, Tbca, Slc40a1, Msmo1, Rpsa, Ang, Hspb8, Slc22a1, Lman1, Cdh1, Gda, Stt3b, Cyp2c11,
Galnt2, Ppm1a, Ppif, LOC679725, Klf9, Hspe1, Eif5, Fth1, Mtarc1, Chdh, Mob4, Kdelr2, Atp5f1c, Pah, Dmgdh, Nherf1, Dusp3, Creg1, Hprt1, Serpina3m, Selenop, Alas1, Cnpy3, Hp, Lrp3,
Gstm1, Gsta3, Nfib, Hibadh, Apoa5, Ethe1, Cd63, Ces1e, Hspa8, Aspg, Acadm, Auh, Abhd2, LOC120102456, Tmem218, Ubl3, Usp2, Os9, Cope, Cnn3, Gnpnat1, Tmem150a, Uso1, Cdc50a, Gls2, Slc25a25,
Per1, Tfrc, Gc, Calm3, Proc, Sds, Gsta2, Nudcd1, Plau, Cyp51, Khk, Ppa1, Nr1h3, Mat1a, Arf4, Rdh16, Atp13a1, Fh, Arg1, Irf7, Mcrip2, Bri3, Hspa5, Pnp, Ctsc,
Hnrnpm, Glul, Fabp1, Rps11, Mtarc2, Chordc1, Abcc2, C5h1orf50, Tsc22d3, Creld2, Enpp2, Acads, Exosc4, Zfyve21, Sec23b, Cltc, Gjb1, Vegfa, Tmem183a, Apoa1, Gck, Acsl4, Rbis, Mpst, Hdip1,
Fetub, Tmbim6, Myh9, Trak1, Tob2, Mfn2, Aadat, Rps8, Pdia4, Eif4a1, Gmppa, Pfkfb1, Psmb4, Ldlr, Maob, Timm8a1, Stac3, Ndufa5

Down-regulated or lower (256):
Banf1 Avpr1a Cyp2c22 Wfdc2 Reln Sars1 Ndufaf8 Atp5po Txn1 Serpind1 C1qbp Mrps16 Tollip Retsat Prdx4 Lrrfip2 Dapk1 Prph Osgin1 Acadl St3gal6 Gckr Mrps12 Tmem256 Sert1
Cpb2 Dnase1l3 Sdhb Tmem176a Abtb2 Sephs2 Abcc6 Gldc Clpx Nupr1 Srsf5 Atosa Polg2 Scp2 Mrfap1 Tnfrsf9 Serpina10 Sar1b Dpyd Phb2 Emc3 Vdac3 Tmed7 Fahd2a Cyp2f4
Nedd4 Nudt7 Mrpl16 Reep6 Tram1 Mtch2 Trap1 Esd Zfhx4 Mrpl14 Rpl10 Inhbe Naxd Stat3 Tmed9 Psmb7 Etfb Uox Mrpl9 Dram2 Sparc Ndufb10 Marveld1 Cyp2a2 Btf3
Cxcl12 Ubl4a Srd5a1 HSD3B Mrps33 Ibsp Rnaset2 Ppcs Adora3 Fcna Nrep Nqo1 Upb1 Mogs Diaph1 Rps6 Nlgn2 Snx24 Npc2 Tnf Pyroxd2 Fmo1 Mat2b Rpl10a Urod
Pnrc1 Plbd1 Mgat3 Tnfaip1 Orm1 Pkig Cmbl Rpl12 Adh1c Vkorc1 Apoe Clcn1 Mmp2 Pmvk Glod5 Tacr1 Slc16a1 Isca2 Ppp1r3c Tent2 Rps3a Smim14 Rps19 Agxt2 Smad5
Rnf8 Lyve1 Rab17 Pnrc2 Hmga2 Fst Popdc2 Nipsnap1 Dlc1 Psmg1 Mrpl28 Perp Ndufb5 Fbp1 Tmem147 Pemt Arhgef28 Cnppd1 Nr1h4 Calm2 Fgb Dusp2 Ldhal1 Abcb11 Ndufb11
Mrpl15 Rps15 Slc25a3 Ephx2 Hnrnpf Adtrp Vps11 Cd14 Ugdh Sqor F10 Rrp7a Hadh Pccb Pttg1ip Mrps23 Rpl21 Kank1 G0s2 Use1 Cycs Cavin3 Notch2 Bmal1 Hrg
Mrps7 Mkln1 Pon1 Ghdc Alb Ndufb8 Ssna1 H1f0 Slc19a2 Slc39a8 Kynu Pabir1 RGD1561181 Rab38 Rcbtb2 Gars1 Haao Grpel1 Rarres2 Tln2 Ldha Ndufb7 Pth2r Slpi Prodh2
Capn15 C13h1orf115 Tubb4b Echdc2 Vrk3 G6pc1 Insig2 Pitpnb Abcb6 Bzw1 Eln Crot Pdia3 Nnt Sigmar1 Fads2 CES5 Cela1 Osbpl9 Kmo Mal2 Scn4a Psmb10 Aqp5 Litaf
Peli1 Cyp17a1 Ccl6 Eif3h Alad Atp5mc3 Kcna2 Zfp36l1 Sod1 Nptxr Mrps5 Nr0b2 Swi5 Cops4 Carhsp1 Glyatl2 Tmem11 Rnase4 Cisd1 Apoa2 Fbxw5 Pecr Shfl LOC120101643 Tmem97
Tmem14c Cth Rpl32 Lhpp Eef1b2 Gnmt
